# GNPTAB

Organism: Homo sapiens
Source: Enrichr library LINCS L1000 CRISPR KO Consensus Sigs
Set type: genes differentially expressed after knockdown, knockout, mutation or overexpression of the named gene
Resource: https://maayanlab.cloud/sigcom-lincs/#/Download

Up-regulated or higher (250):
CLDN8, PLGRKT, IFIT1, MT1E, DDX3Y, GNAQ, FZD3, SLC39A9, EDN3, LXN, C3, CXCL5, UQCRB, CTNNA2, FIS1, MMP1, MX1, RARRES1, ACYP2, STOM, DMAC2L, ACSL6, RNASET2, MT1M, PLP1,
TCTN1, LAMP3, GREB1, SNCA, ELOVL2, ABHD17B, F3, CLCA4, CARMIL1, RAB8B, CRABP1, EIF2S3, AHCY, NEBL, PAMR1, OPHN1, CXADR, SEMA5A, TFF3, TRIM9, GPM6B, NPM1, IPO7, SCGB2A2, SLC6A14,
AOC1, ZBTB16, EXOC5, IFI27, DAXX, EPCAM, LYN, RPL36, PNMA8A, PLAT, NRN1, IL33, B3GALNT1, CA2, FABP5, PTX3, CPVL, TSPYL5, FOXG1, XPO7, ALDH5A1, PRKCQ, MAFB, AREG, SCD5,
GRB7, S100P, FYB1, BHLHE41, GABPB1, SELENOP, RCAN1, HMBOX1, EDEM3, ABCG2, SYT1, IMPDH2, AGTR1, SERPINB5, SPRR3, GSN, SSR3, CXCL12, AMACR, IGFBP2, NETO2, LEFTY1, BMP7, RPL14, MT1F,
RASSF2, SLC27A2, RBBP4, RBP1, AKAP12, CEACAM5, PTPRN2, CHL1, ADAMTS5, CRYAB, MLF1, PRRG1, NTRK2, HSPA2, KCTD12, FGF13, USP9Y, ASCL1, TYRP1, KLF6, HSP90AA1, FXYD3, ARHGEF6, RGCC, ATP1B2,
RGS5, ZBTB10, OXTR, CCNG1, DSG3, AQP3, TGFBR2, SERPINA3, PTHLH, TRIM22, HOPX, ABLIM1, OSTF1, ASRGL1, OSBPL1A, RNF125, SPINK4, S100A8, BBOX1, MUC2, TFDP1, KCNJ16, CSNK1A1, MCL1, SCAMP1,
CYBA, NT5E, MAN1A1, TCN1, AQP4, MFAP5, SLC4A4, IGFBP5, AK4, FCGBP, TMEFF1, S100A10, AQP1, FABP7, TPK1, PGAP3, SMAGP, CDH1, CKS2, GNAS, NOL4, GALNT12, ZNF165, SFRP1, DHRS9,
SLC12A2, PRNP, RPS4Y1, CHGB, COX4I1, CDH2, PABPC4, SPA17, EFCAB14, SLC17A5, MAB21L2, ANXA1, NDRG2, HMGCS1, CEACAM1, SAMD4A, SH3YL1, UGCG, KCNJ2, NOLC1, EIF3F, SATB2, EMP1, FAR2, SAT1,
KDM5D, MGP, DLST, HIPK3, RPS26, OAT, COBL, AZIN1, TOMM20, ZFP36L2, KBTBD11, HSPD1, PCSK5, GABRP, PTPRZ1, MRPS33, FAM107A, MYBPC1, PPBP, GLDC, KLK10, GALNT3, MGAT4A, RPL36AL, TGFBR3,
PROM1, FGFBP1, KLF4, SPARC, SPRR1B, SLC2A3, KRT6A, TFF1, S100A9, TMT1A, CXCL8, AGPS, GNA13, DOK5, FXR1, IL17RB, ITGB3, PEG3, APOLD1, EIF1AY, TSPAN1, PI3, ESRP1, PADI2, CXCL1

Down-regulated or lower (246):
PLD3, AKR7A2, NVL, LYPD1, ID1, RARA, NFIC, LUC7L3, FNDC3A, PMP22, TENM3, CTH, SOCS1, TMPRSS3, TMEM165, MED13, LAPTM4B, PAFAH1B1, MLPH, CKB, MAGEA6, BCAM, UBA1, JCHAIN, UBP1,
EIF3B, NFKBIE, REC8, CDA, ARNT2, SIRT3, COL16A1, RERE, FBXO7, LRRC15, TUBA4A, APOBEC3B, SLIT2, PI4KA, UBR4, COL6A2, SHMT2, TRIB3, SLC38A1, NNMT, CPTP, CDC42BPB, ITPR3, PLEKHM1, GNA11,
AURKB, CD74, TUFT1, PDE4A, PMM2, CERK, TMEM158, FGG, PLEKHM2, BANP, ACTN4, DNAJA3, SSBP2, KRT7, TGFB1, DAPK1, CYTH1, PACSIN2, COL9A2, ACADVL, CXCL9, SERTAD2, PPP1R3C, ENO1, KANK2,
NBPF10, POGZ, GALE, COL11A1, ELN, EDRF1, SMARCA4, RCAN2, IDO1, PON3, MAP3K3, DLGAP4, SF3B4, PLXNC1, PGGHG, SRM, SNX7, CREB1, SBNO2, PAF1, PIEZO2, PTBP1, NSMF, SMC1A, TFAP2A,
TNFAIP2, TPSAB1, ULK1, EXOC7, RBCK1, SLC29A1, IL32, MAPK8IP3, MAEA, MMP2, SRD5A1, BMI1, GDI1, RXRA, BRD4, NXN, CCND1, KRT17, ORC1, CCNL2, ZEB1, BTK, MAGEA3, NBL1, VPS72,
SPRY1, LUM, CTSA, ABCB6, IGHMBP2, MFAP2, AMIGO2, L1CAM, OS9, ABCF3, BGN, SPEN, MEST, IPO9, CCL19, COL5A1, PCP4, PCGF3, TNS3, AKAP8L, MEIS2, AIM2, P3H2, TENT4A, CST2,
TES, CDC34, ATG4B, LDOC1, NCOR2, CST4, DSE, DGCR2, FBLN1, THOC6, FZD2, DMXL2, DICER1, TK1, GGA1, LOXL2, TIMM17B, NEFH, PSMF1, RARRES2, SPANXC, SDF4, IFI30, PLXNB2, NOTCH2,
CRISPLD2, RHOBTB3, PLEC, MTA1, ITGA8, CXCL10, MRPS12, LTBP3, G0S2, HSPB1, KDM6A, NADK, METRN, CKAP4, ZBED5, PNPLA6, TPSB2, PRPF3, CD40, GBP1, ABCD1, ACTC1, BST2, TNFRSF4, HLA-DPB1,
DVL1, MN1, HLA-DQB1, AZGP1, RTL8A, ALDH2, AKR7A3, HS2ST1, OBSL1, C1QA, CCL2, FAAP100, ADIPOR2, BSG, ATG101, S100A4, GLS, EPHX1, NUMA1, EML3, ASL, COMP, TSC2, ATP2A3, MGRN1,
NUCB1, ASNS, CXCL11, TYMP, FLNA, NIT1, RRBP1, AKT1, CRIP2, MIOS, TARDBP, LOXL1, SDC4, FSD1, CALML5, ALDOA, CCL5, EXT1, PIEZO1, ANKRD10, PDLIM7
